Organism: Homo sapiens
Source: Harmonizome dataset Tahoe Therapeutics Tahoe 100M Perturbation Atlas
Set type: drug perturbation
Association: gene-drug perturbation associations by differential expression of gene following drug perturbation
Measurement: gene expression by RNA-seq

Increased expression (100):
- COL6A3 (collagen type VI alpha 3 chain)
- TRIO (trio Rho guanine nucleotide exchange factor)
- HSPA5 (heat shock protein family A (Hsp70) member 5)
- CD44 (CD44 molecule (IN blood group))
- EXT1 (exostosin glycosyltransferase 1)
- CDH13 (cadherin 13)
- MYH9 (myosin heavy chain 9)
- PLOD2 (procollagen-lysine,2-oxoglutarate 5-dioxygenase 2)
- ENO1 (enolase 1)
- CXCL8 (C-X-C motif chemokine ligand 8)
- FN1 (fibronectin 1)
- ITGA2 (integrin subunit alpha 2)
- TIMP3 (TIMP metallopeptidase inhibitor 3)
- MTSS1 (MTSS I-BAR domain containing 1)
- NKAIN3 (sodium/potassium transporting ATPase interacting 3)
- INHBA (inhibin subunit beta A)
- PSD3 (pleckstrin and Sec7 domain containing 3)
- TM4SF1 (transmembrane 4 L six family member 1)
- SOD2 (superoxide dismutase 2)
- ZBTB20 (zinc finger and BTB domain containing 20)
- STC1 (stanniocalcin 1)
- LAMC1 (laminin subunit gamma 1)
- UBR5 (ubiquitin protein ligase E3 component n-recognin 5)
- TMSB4X (thymosin beta 4 X-linked)
- KLF7 (KLF transcription factor 7)
- LOXL2 (lysyl oxidase like 2)
- PDE10A (phosphodiesterase 10A)
- FNDC3B (fibronectin type III domain containing 3B)
- SPTBN1 (spectrin beta, non-erythrocytic 1)
- NAV2 (neuron navigator 2)
- SMYD3 (SET and MYND domain containing 3)
- APP (amyloid beta precursor protein)
- DST (dystonin)
- HSP90B1 (heat shock protein 90 beta family member 1)
- TFPI (tissue factor pathway inhibitor)
- CANX (calnexin)
- MICAL2 (microtubule associated monooxygenase, calponin and LIM domain containing 2)
- ERRFI1 (ERBB receptor feedback inhibitor 1)
- ATXN1 (ataxin 1)
- UBC (ubiquitin C)
- STAT1 (signal transducer and activator of transcription 1)
- ALCAM (activated leukocyte cell adhesion molecule)
- LPP (LIM domain containing preferred translocation partner in lipoma)
- NAMPT (nicotinamide phosphoribosyltransferase)
- KCNMA1 (potassium calcium-activated channel subfamily M alpha 1)
- GPC6 (glypican 6)
- PRELID2 (PRELI domain containing 2)
- SEMA5A (semaphorin 5A)
- SPOCK1 (SPARC (osteonectin), cwcv and kazal like domains proteoglycan 1)
- GLIS3 (GLIS family zinc finger 3)
- SMAD3 (SMAD family member 3)
- ASPH (aspartate beta-hydroxylase)
- ZBTB38 (zinc finger and BTB domain containing 38)
- ELL2 (elongation factor for RNA polymerase II 2)
- NPM1 (nucleophosmin 1)
- HIVEP2 (HIVEP zinc finger 2)
- ATP13A3 (ATPase 13A3)
- HMGA2 (high mobility group AT-hook 2)
- IER3 (immediate early response 3)
- HSP90AB1 (heat shock protein 90 alpha family class B member 1)
- PABPC1 (poly(A) binding protein cytoplasmic 1)
- RERE (arginine-glutamic acid dipeptide repeats)
- LHFPL2 (LHFPL tetraspan subfamily member 2)
- FMNL2 (formin like 2)
- EEF1A1 (eukaryotic translation elongation factor 1 alpha 1)
- MAGI2 (membrane associated guanylate kinase, WW and PDZ domain containing 2)
- DCBLD2 (discoidin, CUB and LCCL domain containing 2)
- SDC2 (syndecan 2)
- ITPR2 (inositol 1,4,5-trisphosphate receptor type 2)
- AHNAK (AHNAK nucleoprotein)
- ABCA1 (ATP binding cassette subfamily A member 1)
- MACF1 (microtubule actin crosslinking factor 1)
- RAD21 (RAD21 cohesin complex component)
- CTSB (cathepsin B)
- FBN1 (fibrillin 1)
- SERPINE1 (serpin family E member 1)
- LTBP1 (latent transforming growth factor beta binding protein 1)
- DPYSL3 (dihydropyrimidinase like 3)
- ST3GAL1 (ST3 beta-galactoside alpha-2,3-sialyltransferase 1)
- ARRDC3 (arrestin domain containing 3)
- DYNC1H1 (dynein cytoplasmic 1 heavy chain 1)
- LDHA (lactate dehydrogenase A)
- NR3C1 (nuclear receptor subfamily 3 group C member 1)
- VCAN (versican)
- KDM7A (lysine demethylase 7A)
- JARID2 (jumonji and AT-rich interaction domain containing 2)
- YWHAZ (tyrosine 3-monooxygenase/tryptophan 5-monooxygenase activation protein zeta)
- AGAP1 (ArfGAP with GTPase domain, ankyrin repeat and PH domain 1)
- HAS2 (hyaluronan synthase 2)
- DPYD (dihydropyrimidine dehydrogenase)
- TNIP1 (TNFAIP3 interacting protein 1)
- ANO6 (anoctamin 6)
- ASAP1 (ArfGAP with SH3 domain, ankyrin repeat and PH domain 1)
- ITGB1 (integrin subunit beta 1)
- SQSTM1 (sequestosome 1)
- RND3 (Rho family GTPase 3)
- GBE1 (1,4-alpha-glucan branching enzyme 1)
- FBXO32 (F-box protein 32)
- PARP14 (poly(ADP-ribose) polymerase family member 14)
- MYOF (myoferlin)

Decreased expression (100):
NDRG1, SPARC, IGFBP3, GAPDH, TMSB10, P4HB, EGR1, COL1A1, PKM, CYB5R3, MYADM, VIM, FTH1, MT2A, TMEM165, HLA-A, RPL35A, COL6A1, PHLDA1, HLA-B, IFI6, VEGFA, HMGA1, FOSL1, TAPBP,
PFN1, RPL28, LAMA5, TFG, TGFBI, MAP1LC3B, FTL, S100A9, RPL5, RPL9, FOSB, NUCB2, ZSWIM6, AGRN, PALLD, POLR2A, RPS8, TMEM158, LUC7L3, TIMP2, SLC7A5, LIMS1, RPS12, MYO9B, POTEF,
RAB22A, RRBP1, RPS19, SESN2, MRPS6, NLRP1, AGO3, AXL, LENG8, EIF2S2, GANAB, CABIN1, SHISA5, FBXO11, ARIH1, BRD2, RBCK1, PLOD1, RFX2, NEK10, RPS20, RPS6, SH3BGRL3, FNBP4, WDR27,
MAGT1, SEC61A1, TENT4A, EHD2, RPS2, PDLIM7, COX4I1, DPYSL2, RPL36, TAGLN2, OSTC, MCPH1, LY6E, UGCG, RPLP1, RAB6A, FBXL2, FAM120A, PPDPF, CALD1, PLBD2, EIF2A, NCOA1, SRGN, ATL1

Gene set: Penfluridol_HS-578T
Penfluridol perturbation in HS-578T cell line (Tahoe Therapeutics)
